# R-547

Organism: Homo sapiens
Source: Enrichr library LINCS L1000 Chem Pert Consensus Sigs
Set type: genes differentially expressed after treatment with a drug or compound
Resource: https://maayanlab.cloud/sigcom-lincs/#/Download

Up-regulated or higher (243):
ABCC1, ACAA1, ACADVL, ACAT1, ACKR3, ACOT7, ADAMTS1, ADH1B, ADIRF, AGR2, AGT, AHCY, AHSG, AKAP12, AKR1A1, AKR1C3, ALB, ALCAM, AMPD2, ANXA5, AOX1, APEH, APOA2, AQP1, AREG,
ARHGAP29, ARL6IP5, ASB13, ASPN, ATP6V0E2, AXL, BABAM2, BACE2, BEX4, BHLHE40, BST2, C3, CALD1, CAP2, CARS2, CCL2, CCL20, CCN1, CD93, CES1, CFB, CFD, CFI, CHST15, COG5,
COL14A1, COL18A1, COL4A5, COL4A6, COLEC12, CPE, CRELD1, CRTAP, CTSC, CTTN, CXCL10, CXCL11, CXCL14, CXCL8, CYFIP1, CYP2J2, CYP4B1, DALRD3, DCBLD2, DECR1, DIO1, DNAJC12, DNM1, DUSP6, ECHDC2,
EDNRA, EEF1A2, EGFL6, EGR1, EGR3, EIF4G3, EIF5A, ELK3, ERMP1, ETFB, F12, F2RL1, FABP4, FAH, FAM162A, FGG, FHL1, FILIP1L, FLNA, FLNB, FMO1, FOSB, FOSL2, GAA, GASK1B,
GBP1, GGT1, GOLGA8A, GPC3, GPI, GPR137B, GPX1, GPX3, GSTM3, GUCY1A1, HADHA, HBB, HMGCS2, HSD17B4, IDO1, IER3, IFI27, IFI44L, IFITM3, IGF1, IL15RA, IL1B, IL32, ISG15, ITGA3,
ITGAV, ITIH5, IVD, JAG1, JMJD1C, KRT18, KRT19, KRT8, KYNU, L1CAM, LAMA5, LAMB1, LAMB2, LAMC2, LDOC1, LGALS1, LGALS3BP, LIF, LOXL1, LPP, LRRC17, LTBP3, MAN2B1, MAN2C1, MAOA,
MCCC2, MPDZ, MSLN, MSRB2, MVP, MX1, MX2, MXRA5, MYC, MYRF, NDUFS8, NIPSNAP1, NIT2, NME1, NME4, NPDC1, OBSL1, OGN, ORM1, P4HTM, PALLD, PCCB, PDZK1, PFKL, PGC,
PGM1, PHKB, PLA2G2A, PLAT, PLSCR3, PLTP, PLXNB2, POMGNT1, PPIC, PRAME, QDPR, RAI2, RAMP1, RAP1GAP2, RBP1, RBP4, REG1A, RFX5, RGS5, RHOC, RIPK2, RNF128, RUFY2, S100A2, SAT1,
SCARB1, SCUBE2, SDC4, SEL1L3, SEMA3B, SERPINA1, SERPINB6, SERPINE2, SIK1, SLC12A7, SLC2A6, SLC39A4, SLC67A1, SMAD3, SORD, SPATA20, SRPX, STAP2, STC1, STEAP1, SUCLG2, TACSTD2, TAP1, TCIM, TGM2,
TM4SF1, TM7SF2, TMEM50B, TNFAIP2, TNFRSF10B, TP53I3, TPD52, TSPAN1, TSPAN4, TSPAN7, UGT2B15, UGT2B28, VWF, WLS, XPNPEP1, ZBED2, ZKSCAN1, ZNF512B

Down-regulated or lower (244):
SUV39H1, BUB3, SEPHS1, NCAPH, KIF15, FA2H, INSIG1, SPC25, TPX2, TTK, BRIP1, ARL6IP1, KDM3A, HMMR, BIRC5, TAF5, KIF4A, GTSE1, BLM, ANP32B, CEBPG, S100A12, CDKN3, AURKA, CENPF,
PCLAF, ADGRG2, RNASEH2A, GPR37, CCNB2, KRT15, PSMD11, NCAPG2, KCTD9, HOXC10, DCK, PTX3, HNRNPA0, NRIP3, FBXO5, RAD21, SKA1, IFRD1, PSMG1, SPDL1, CCDC28A, CCNB1, PPP2R5A, SAP30, KIF14,
CDC20, TMX4, IRS2, FOXM1, DLGAP5, BAZ1B, DEK, NCAPD2, CENPU, CENPA, YWHAH, TYMS, ARHGAP19, AUTS2, MCM6, CDC25C, TK1, SMC4, ANP32E, TACC3, PIMREG, GTPBP8, KIF11, TMEM70, CHEK1,
CDKN2AIP, GABRP, CKS2, IGFBP5, UBE2S, CENPN, KIF22, FZD7, ATAD2, BUB1, HPF1, PSIP1, NUSAP1, MELK, E2F8, FOXO4, NUP50, TMPO, CKAP5, LBR, CEMIP, CKS1B, BORA, KIF18A, CDCA8,
CDKN2C, ECT2, RAD51AP1, TCEA1, MAD2L1, EEIG1, KIF20B, MS4A3, CDKN1B, RFC3, TEX30, HMGB2, TUBB3, POLE2, CXCL12, SMC2, AURKB, VRK1, KIF18B, CDT1, STIL, PARPBP, EFEMP1, ZWILCH, EIF5,
PRIM1, RAD23B, RMI1, KIF23, RRM1, OIP5, ZC3H4, CHST2, HMGB1, DHFR, SPAG5, NEK2, CCNF, CHI3L1, HJURP, HAUS4, NSD2, EIF1AX, PPP2R3C, BRCA1, FANCI, RRM2, EXO1, MCM10, PPM1D,
TSPYL5, CHAC1, NDC80, TBL1X, BUB1B, HMGN2, HSPA2, BTG1, NEIL3, HMGCS1, ASPM, SLC7A5, GINS2, PSRC1, SUZ12, HNRNPH3, TFAP2C, NUDT11, NUCKS1, FOXD1, NEMP1, CENPE, TUBB4B, NPTX2, TRMT5,
ITGB3BP, PRC1, RFC4, SQLE, BRD8, DNAJC9, TLE4, CBX5, STMN1, SLC38A2, PLK1, SIRT1, BCLAF1, KPNA2, CITED2, MYBL1, SAC3D1, LMNB1, PRG2, ASF1A, TROAP, EZH2, PTTG1, SMC1A, YWHAE,
GPSM2, ESPL1, SHCBP1, KIF20A, APOBEC3B, CDCA3, DSCC1, CCNA2, DBF4, RACGAP1, CDC25B, PROM1, C2CD5, YKT6, GINS1, NCAPG, TOP2A, PBK, PEG10, FEN1, MTHFD2, CEP55, ID2, CKAP2, BCL7B,
MKI67, LTF, DEPDC1, CDK1, PADI2, UBE2C, HAS2, LMO4, GMNN, ELF5, ASF1B, KIFC1, NMU, PCNA, HMGB3, USP1, DTL, CIT, BARD1
